# BMAL1 Renal tubular cells Knockout ZT16 GSE76838

Organism: Mus musculus
Source: Enrichr library RNA-Seq Disease Gene and Drug Signatures from GEO
Set type: genes differentially expressed between conditions of a GEO RNA-seq study
Resource: http://www.ncbi.nlm.nih.gov/geo/

Up-regulated or higher (498):
Mat2a, Ube2d3, Slc22a30, Tmem106b, Mdh1, Gnpda1, Arf1, Actb, Serinc3, Rps27a, Ldha, Eif4g2, Nme2, BC089597, Nudt4, Slc13a1, Bsg, mt-Atp6, Mep1a, Slc25a15, Kcnj15, Tpi1, Khk, Sptbn1, Cd81,
Ptma, Arhgap24, Fgf1, Rpl9, Ppib, 9530068E07Rik, Rpl6, Aldh1l1, Aco2, Ahcyl2, Leng8, Qdpr, Gnas, Slc16a2, Pyroxd2, Ccl28, Pth1r, Hyou1, Aldh8a1, Hsd3b4, Rps5, Mme, Arsb, Kmo, Nisch,
Dld, Cox7b, Shmt2, Tmem174, Ugt1a7c, Hao2, Lamp2, Rpl8, Idh3b, Agpat3, Ddx3x, Ca5b, Gpi1, Rpl31, Cltc, Hnrnpa3, Atp6v0a4, Ech1, Ezr, Slc6a20b, Noct, Acnat2, Mal, Ppard, Gas6,
Pter, Wnk1, Dst, Rpl17, Fah, Nfe2l1, Entpd5, Vdr, Cdkl1, Ethe1, Mprip, Ssr3, Cltrn, Col18a1, Kl, Slc25a4, Adgrg1, Bzw1, Ddb1, Abat, Got2, F13b, Ivns1abp, Ctsa, Immt,
Hmgcl, Plau, Macf1, Timp3, Slc6a6, Rpl15, Oaz1, Copa, Slc22a2, Ddx5, Caprin1, Acsl1, Wsb1, Atp5mg, Acsm2, Acss2, Rab5c, Aldh2, Rhoa, Clpx, Cyp7b1, Rpl41, Wls, Clic4, Syne2,
Slc47a1, Cldn2, Esd, Hpn, Errfi1, Myo5b, Folr1, Tpt1, Cd164, Uba52, Hexb, Cyc1, Ogt, Rps12-ps3, Cd63, Coq8a, G6pc1, Pdia6, Aldh4a1, Gm15500, Eef2, Ctnna1, Trap1, Hnrnpk, Atp5f1b,
Abcg2, Bicc1, Ywhae, Suclg1, Cbs, Lrrc19, Pcx, Ubb, Hoga1, Idh3g, Rplp1, Atp1b1, Ybx1, Prdx1, Pttg1ip, Gprc5c, Itpr1, Hdlbp, Laptm4a, Kcnj16, Tcn2, Slc10a2, Actg1, Hsd3b8, Glud1,
Plekhb2, Cp, Ndufa6, Selenop, Bhmt2, Tmem176b, Slc5a2, Pdzk1ip1, Aplp2, Apob, Aif1l, Mdh2, Suclg2, Tmbim6, Tmem72, Tfcp2l1, Acly, Itm2b, Atp5mc3, Ugt3a1, Cryz, Hibadh, Prpf8, Son, Aadat,
Calr, Miga1, Nopchap1, Prdx5, Gdi2, Ubc, Adk, Slc23a1, Atp5f1a, Vmp1, Cldn10, Id2, Slc22a12, Hmgb1, Sfxn1, Hsd3b2, Slc34a1, Vill, Atp5if1, Gclc, Folh1, Mep1b, Srrm2, Eif4b, Pde4dip,
BC026585, Cdh16, Lap3, Arrdc3, Rpl23a, Xylb, Ap1g1, Cyp2d12, Agt, Trip12, Tpt1-ps3, Aco1, Acadm, Rps29, Dazap2, Fuca2, Psap, mt-Nd4l, Lman2, Rps8, Rpl21, Rnf181, Rab1a, Dmgdh, Ca2,
Abca3, Hsp90ab1, Samd9l, Ca12, Sucla2, Gstm1, Gls, Uqcrc2, Ly6e, Tardbp, P4hb, Rps14, Rorc, Cluh, Plxnb2, Ace2, Itgb1, Rab7, Gpx3, Osbpl8, Dync1h1, Cdc42, Rpl13a, Sdha, Slc5a8,
Oxct1, Rpl23, Slc22a1, Rpl26, Idh2, Rplp0, Usp9x, Rpl4, Tgm2, Slc4a4, Ndufv3, Prlr, Atp6v1b2, Pdha1, Hnrnpu, Atp6v1a, Tmem64, Rpl3, Gng12, Rps3, Paics, Rps2, Thnsl2, Pgam1, Hnrnpa2b1,
Klhdc7a, Slc7a8, Gabarapl1, Npnt, Cyp2d26, Man2b1, Cgnl1, Rdh16, Ahcyl1, Coxfa4, Gatm, Gcnt1, Uqcrc1, Idi1, Slc38a6, Eps8l2, Mthfd1, M6pr, Tns1, Rpl7, Slc43a2, Acat1, Cep85, Slc25a3, Actn4,
Slc16a1, S100g, Rps9, Bltp2, Slc22a6, Smpdl3a, Col4a3, Hykk, Prkar1a, Hadhb, Rps3a1, Eef1a1, Ndufs2, Neu1, Eif4g1, Htra1, Rps7-ps3, Calb1, Evc, Plod2, Slc7a12, Fgg, Itgb6, Acsm1, App,
Nt5e, Atp11a, Fxyd2, Rpl19, Dhrs3, Ptprk, Rack1, Pigr, Slc12a3, Tgoln1, Etnk1, Slc60a2c, Chd9, Srsf5, Myo6, Cubn, Far1, Dnajc3, Fth1, Ctsl, Lamb1, Atp6v1g1, Paqr5, Cs, Hnrnpf,
Ddx17, Ddc, Slc9a8, Ace, Kcnj1, Slc3a1, Agxt2, Adhfe1, Abhd2, Dbi, Cox6c, Akr1c21, Tmem52b, Ctnnb1, Mpv17l, Enpp2, Slc5a10, Apmap, Rpsa, Pdia3, Canx, Cth, Tmem176a, Ttr, Kidins220,
Hsp90b1, Tmem59, Fmo1, Rtn3, Kng2, Chdh, Ndrg1, Sdhd, Cyp51, Ftl1, Cdh1, Ogdh, Vdac1, Slc1a1, Rpl35a, Atp2a2, Lrpap1, Ganab, Eif4a2, Ctsb, Itga6, Rps4x, Tle5, Lamp1, Egf,
Atp1a1, Kap, C130074G19Rik, Rps27, Dao, mt-Nd4, Clu, Sult1d1, Pccb, Lpl, Sdc4, Hspd1, Phldb2, Huwe1, Cldn8, Fbp1, Gpr137b, Ermp1, Cyp2j5, Atp5pb, Rps17, Bphl, Lrp2, Serpinf2, Ap2a2,
Amt, Glb1l2, Col4a1, Dab2, Cmtm6, Me1, Sptan1, Ugt2b37, Lactb2, Itgb8, Atp5f1c, Mlec, Crot, Fkbp4, Spp2, Col4a4, Rpl7a, Lgr4, Aldh6a1, Selenot, Slc25a10, Slc6a18, Igfbp7, Ddah1, Vcp,
Hspa5, Comt, Rps19, Prodh, Pla2g7, Hnf4a, Slc5a12, Hspa9, Nedd4, Ggct, Aldob, Slc12a1, Acss1, Atp6v0c, Defb1, Dlst, Fga, Pi4ka, Aldh7a1, Rab11fip3, Gsta2, Hmgcs1, Prom1

Down-regulated or lower (498):
Resf1, 4833439L19Rik, Ct55, Bkgd, Dglucy, A930033H14Rik, Aacs, Abca13, Abcb1a, Abcd3, Acaa1b, Acad11, Acadl, Acat3, Acot1, Acot3, Acsl3, Acsl4, Acsm3, Acy1, Acy3, Adgrg4, Adh1, Adtrp, Afmid,
Ahcy, Ahsa1, Ahsa2, Ak2, Ak4, Ak7, Akr1a1, Akr1b1, Akr1c14, Akr1c19, Akr1d1, Alas1, Alb, Aldh1a7, Aldh3a2, Aldh9a1, Alms1-ps2, Angptl4, Angptl7, Anks1b, Anxa13, Anxa7, Aqp11, Aqp4, Arc,
Asl, Aspa, Aspn, Atf4, AW822252, Bco1, Bdnf, Bhlhe40, Bnip3, Btg2, C2, C4b, C8a, CAAA01147332, Cacybp, Cadm1, Ca14, Ca15, Cat, Cck, Ccl2, CCL21C, Ccn1, Ccn2, Ccnd1,
Cd302, Cd36, Cd55, Ces1d, Ces1e, Ces1f, Ces1g, Ces2b, Ces2c, Ces2d-ps, Ces2e, Cfb, Cgref1, Cgrrf1, CH25-588N10, Chchd7, Chpt1, Ciart, Cish, Clec2d, Cmbl, Cndp2, Coa6, Col27a1, Coq10b,
Coro2a, Cox5a, Cpeb3, Cpne4, Cpt1a, Cpt2, Crat, Csnk1g3, Csrnp1, Csrp2, Ctss, Ctxn3, Cxcl1, Cxcl10, Cycs, Cyp24a1, Cyp27a1, Cyp27b1, Cyp2a4, Cyp2a5, Cyp2d9, Cyp2e1, Cyp2j13, Cyp4a10, Cyp4a12a,
Cyp4a12b, Cyp4a31, Cyp4b1, Cyp4f14, Dbp, Ddit3, Ddt, Decr1, Degs2, Dgkh, Dhrs7, Dlg2, Dnaja1, Dnajb1, Dnajb4, Dnajb6, Dnajb9, Dnajc6, Dnase1, Dpm1, Dusp1, Dusp28, Dusp6, Eci2, Eci3,
Egr1, Egr2, Ehhadh, Enpep, Enpp1, Ephx2, Erdr1x, Etfb, Etnppl, Fabp3, Fdps, Fnip2, Fos, Fosl2, Fst, Ftcd, Gadd45g, Galnt2, Gapdh, Gas2, Gchfr, Gda, Gem, Gfm1, Ghr,
Gjb2, Glrx, Glul, Glyat, Gm10053, Gm10123, Gm10146, Kpna2rt, Gm10221, Gm10259, Gm10787, Atp6-ps, Gm13340, Gm13835, Gm15375, Gm15542, Ndufab1-ps, Mtrnr2l7, Gm21596, GM21967, Gm28438, Gm28661, Gm29216, Gm4956, Gm6300,
Gm8113, Gm8355, Spata31e3, Gnmt, Gpt, Gpx6, Gsta3, Gsta4, Gstt1, Gtf2h2, Guk1, Gusb, Gys2, H2-Aa, H2ac25, H2aj, Hax1, Hba-a1, Herpud1, Hes6, H2ac18, Hmgcr, Hmgcs2, Hmox1, Hrg,
Hs6st2, Hsd11b1, Hsd3b3, Hsdl2, Hsp90aa1, Hspa1a, Hspa1b, Hspa8, Hsph1, Ier3, Ifi30, Ighg2b, Ighm, Iigp1, Il10rb, Il34, Inmt, Insig1, Irgm1, Irs2, Isoc2a, Junb, Kcnj2, Kcnk5, Kctd11,
Keg1, Khdrbs3, Kif20b, Klf10, Klhl6, Klk1, Klk1b16, Kyat1, Laptm4b, Lbr, Ldhb, Ldhd, Ldlr, Lipa, Lipo3, Lonrf1, Lpcat3, Lypla1, Lyz2, Maff, Mbl1, Mcm10, Mcrip2, Mdk, Tmt1a2,
Mfsd2a, Mgp, Mid1ip1, Miox, Mkrn2os, Mllt11, Mogat1, Mogat2, Mpc1, Mpc2, Mpp4, Mreg, Msmo1, mt-Co1, mt-Co2, mt-Co3, mt-Cytb, mt-Nd1, mt-Nd2, mt-Nd3, mt-Nd5, mt-Nd6, Mt1, Mtor, Mtss1,
Mttp, Mturn, Myc, Mylip, Mylk3, Myo5a, Nab2, Nampt, Nanp, Napsa, Nat2, Nat8, Nat8f1, Nat8f2, Nat8f3, Nat8f5, Nat8f6, Nat8f7, Ndel1, Ndrg2, Ndufaf4, Neu2, Nkain1, Nlrc4, Nmrk1,
Nop16, Nox4, Nr1d1, Nr1d2, Nr1h4, Nr4a1, Nudt19, Oas1c, Odc1, Oplah, Osbpl9, Osgin1, P2ry14, Pah, Pank1, Paqr7, Pck1, Pcsk9, Pde6a, Pdk4, Pdzk1, Pepd, Per1, Per3, Pex11a,
Pgk1, Phlda2, Phyh, Pim3, Pipox, Plek2, Plin2, Plin5, Plk3, Pm20d1, Pmaip1, Pole4, Ppia, Prex2, Prkag3, Prnp, Prrg4, Prss8, Psen1, Ptgr1, Ptgs2, Ptprd, Pxmp2, Pxmp4, Rarres2,
Rcan1, Reep6, Ren1, Retsat, Rgcc, Rida, Rlf, Rnf24, RP23-74O12, Rpl13, Rpl23a-ps3, Rps12, Rtkn, Rundc3a, Sap30, Sat1, Scand1, Scd1, Scp2, Selenbp1, Selenbp2, Serpina1a, Serpina1b, Serpina1d, Serpine1,
Serpine2, Sgk1, Sgk2, Sik1, Slc12a6, Slc13a4, Slc17a1, Slc18a1, Slc20a1, Slc22a26, Slc22a5, Slc22a8, Slc25a13, Slc25a20, Slc25a25, Slc25a34, Slc25a39, Slc25a42, Slc25a48, Slc25a5, Slc27a2, Slc2a5, Slc33a1, Slc37a4, Slc38a4,
Slc46a3, Slc51a, Slc5a6, Slc6a15, Slc6a19, Slc7a13, Slco1a6, Slco3a1, Smcp, Smyd2, Snx31, Sod1, Sord, Spag9, Spink1, Spp1, Sqle, Srd5a2, Steap2, Susd3, Sypl2, Tef, Tent5a, Tgm1, Tgtp1,
Tgtp2, Thbs4, Them4, Tlcd2, Tln2, Tmem205, Tmem237, Tmem238, Tmem252, Tmem45b, Tmsb4x, Tmt1b, Tmtc4, Tnfaip8, Tnfrsf12a, Tnfsf10, Tnnc1, Tpm4, Trdn, Tsc22d1, Tsku, Tspan13, Tspan4, Ttc36, Ttpa,
Tuba1c, Ucp2, Ugt1a2, Ugt1a6b, Ugt1a9, Ugt2b38, Ugt3a2, Umod, Upp2, Usp2, Vcam1, Vnn1, Vwa1, Vwa8, Wee1, Wnt5b, Xbp1, Ywhaz, Zbtb44, Zfp189, Zfp706, Zfp771, Zfp810

Study: GSE76838
